# DPF3

Organism: Homo sapiens
Source: Harmonizome dataset CM4AI KOLF21J CRISPRi Gene Perturbation Atlas
Set type: gene perturbation
Association: gene-gene perturbation associations by differential expression of gene A following perturbation of gene B
Measurement: gene expression by RNA-seq

D4, zinc and double PHD fingers, family 3. This gene encodes a member of the D4 protein family. The encoded protein is a transcription regulator that binds acetylated histones and is a component of the BAF chromatin remodeling complex. Alternate splicing results in multiple transcript variants encoding different isoforms. [provided by RefSeq, Jul 2013] (NCBI Entrez Gene Database, 8110)

Increased expression (231):
ATP5MGL, TRAF3IP3, C1orf146, MYH13, PSMA8, XKRX, FAM228A, FAM209A, GUCY2D, IL16, SHC4, BRDT, ATOH1, EPX, GPR78, H4C12, SLFN12L, MAJIN, LOC124906010, CYP7A1, LVRN, CIROZ, ASPA, CTRC, HTR6,
RSPO1, CELA3B, OLIG3, PAX6, OR2J3, PERM1, RAX, DUSP10, IQCC, DPEP2, DGAT2L6, PDYN, FLI1, TDO2, ITIH2, MYL4, GSTT2, SPX, KLLN, BMP3, VSX1, ATOH7, TCN1, KIF2B, CD68,
RGPD3, TMEM71, HBZ, NCKAP1L, SPRR1B, FAM9B, NAPSA, LOC124903317, SLC7A13, ARX, CAPN9, GPR35, FFAR1, TCERG1L, FMOD, NEURL3, OR1C1, H3-5, CRACDL, CIMAP2, CIMIP4, LITAFD, CIMIP3, PEAK3, H2AC1,
LOC124909439, CFAP141, FLACC1, CMKLR1, ZNF705A, CHRD, SLC35D3, FPR1, TBX21, S100B, NRN1, GPR75, RNF17, UPK3B, SIM2, SH3TC1, SDR16C5, HAL, C7, C3, SBSN, FOXI2, PRR4, RASAL3, SLC9A4,
LY86, LRRN4, TPSB2, F2RL3, TDRD12, WFDC9, INHA, C11orf98, TAGAP, CST4, LCNL1, GAGE10, APOD, KCNC2, PLA2G4E, GNG8, AKNAD1, HSPB2, IER5L, PAGE4, CCDC27, PPP1R27, FAIM2, TYR, LGALS14,
TRIM7, CSF1R, FLRT3, AKR7A3, B4GALNT1, MORN5, KLK4, PLA1A, CCDC177, VWA3B, NUPR1, PCDHGA1, C2CD4A, TMIGD3, DBX2, CD8A, MAGEC3, GALNT5, NUTM2F, POTEF, ACKR1, IL37, FUT3, PF4V1, RERGL,
APOL1, AQP1, PARP15, ABCA10, ERAP2, SMCO3, TBC1D26, C9orf57, CTAG2, MC5R, FGF6, GHRH, PASD1, CNTN3, RAG1, TSEN2, SLC12A2, PCYOX1L, SLC41A2, TTC38, GRB7, LUC7L, HNRNPDL, CAPNS1, SEMA6D,
GUCY2C, MCM10, DYNLL2, TMEM192, GIN1, TRAF1, SLC17A6, SLCO2B1, C17orf113, MAPK11, TKTL1, HPF1, FAM177A1, ATAD2, PSTK, MISO1, DOCK9, SUB1, DAW1, FAM240A, MRFAP1L1, TNRC6A, FAM20C, FARP1, SPINK5,
MRPS27, AGPAT1, MAP3K9, PDGFRB, CNRIP1, SAP30L, MBD6, NOP14, DPY19L1, UBQLN1, SKIC2, CAPZA1, UBTF, WAPL, FMN1, GPR158, PIP4P2, DCTPP1, ZDHHC22, TGFB1, MTCL1, RBPJ, CLEC4A, CFAP52, BTNL9,
SLC5A11, ABCB1, ABTB1, KRT8, CCDC92, EDIL3

Decreased expression (90):
- TMEM220 (transmembrane protein 220)
- DCAF1 (DDB1 and CUL4 associated factor 1)
- MAP6D1 (MAP6 domain containing 1)
- LDB3 (LIM domain binding 3)
- PTGER4 (prostaglandin E receptor 4)
- POTEJ (POTE ankyrin domain family member J)
- ZGLP1 (zinc finger GATA like protein 1)
- NFIX (nuclear factor I X)
- PTPRE (protein tyrosine phosphatase receptor type E)
- CACNA2D4 (calcium voltage-gated channel auxiliary subunit alpha2delta 4)
- BIN2 (bridging integrator 2)
- VCX (variable charge X-linked)
- AGT (angiotensinogen)
- DNAH1 (dynein axonemal heavy chain 1)
- ITIH4 (inter-alpha-trypsin inhibitor heavy chain 4)
- CLCF1 (cardiotrophin like cytokine factor 1)
- DCST2 (DC-STAMP domain containing 2)
- CMPK2 (cytidine/uridine monophosphate kinase 2)
- GGTA1 (glycoprotein alpha-galactosyltransferase 1 (inactive))
- PEBP4 (phosphatidylethanolamine binding protein 4)
- CDK20 (cyclin dependent kinase 20)
- PATL2 (PAT1 homolog 2)
- ADAM12 (ADAM metallopeptidase domain 12)
- CRB1 (crumbs cell polarity complex component 1)
- ABI3 (ABI family member 3)
- MEIS1 (Meis homeobox 1)
- LTC4S (leukotriene C4 synthase)
- AMDHD1 (amidohydrolase domain containing 1)
- ZNF230 (zinc finger protein 230)
- LRATD1 (LRAT domain containing 1)
- SEL1L2 (SEL1L2 adaptor subunit of SYVN1 ubiquitin ligase)
- SVOP (SV2 related protein)
- MAP6 (microtubule associated protein 6)
- RGPD4 (RANBP2 like and GRIP domain containing 4)
- TACSTD2 (tumor associated calcium signal transducer 2)
- AMH (anti-Mullerian hormone)
- ATP10B (ATPase phospholipid transporting 10B (putative))
- SPDYE6 (speedy/RINGO cell cycle regulator family member E6)
- ZNF879 (zinc finger protein 879)
- PTPRN (protein tyrosine phosphatase receptor type N)
- ATP6V0A4 (ATPase H+ transporting V0 subunit a4)
- ST3GAL4 (ST3 beta-galactoside alpha-2,3-sialyltransferase 4)
- DDX39B (DExD-box helicase 39B)
- GARRE1 (granule associated Rac and RHOG effector 1)
- EHBP1L1 (EH domain binding protein 1 like 1)
- ANAPC16 (anaphase promoting complex subunit 16)
- RBM18 (RNA binding motif protein 18)
- ADSL (adenylosuccinate lyase)
- RNFT1 (ring finger protein, transmembrane 1)
- MYT1L (myelin transcription factor 1 like)
- DRC3 (dynein regulatory complex subunit 3)
- CALCB (calcitonin related polypeptide beta)
- KHDRBS2 (KH RNA binding domain containing, signal transduction associated 2)
- FLCN (folliculin)
- SLC3A2 (solute carrier family 3 member 2)
- DUSP19 (dual specificity phosphatase 19)
- C19orf18 (chromosome 19 open reading frame 18)
- DNMT3A (DNA methyltransferase 3 alpha)
- PHPT1 (phosphohistidine phosphatase 1)
- RPS6 (ribosomal protein S6)
- SURF4 (surfeit 4)
- RPL23A (ribosomal protein L23a)
- EFCAB14 (EF-hand calcium binding domain 14)
- BEGAIN (brain enriched guanylate kinase associated)
- CDH7 (cadherin 7)
- HPD (4-hydroxyphenylpyruvate dioxygenase)
- LMLN (leishmanolysin like peptidase)
- RANBP3 (RAN binding protein 3)
- TRIR (telomerase RNA component interacting RNase)
- ODAD3 (outer dynein arm docking complex subunit 3)
- USP33 (ubiquitin specific peptidase 33)
- FBXW8 (F-box and WD repeat domain containing 8)
- IL23A (interleukin 23 subunit alpha)
- NT5E (5'-nucleotidase ecto)
- PLXNA4 (plexin A4)
- MRS2 (magnesium transporter MRS2)
- VMP1 (vacuole membrane protein 1)
- IQSEC1 (IQ motif and Sec7 domain ArfGEF 1)
- RDM1 (RAD52 motif containing 1)
- PRELID1 (PRELI domain containing 1)
- SLC4A4 (solute carrier family 4 member 4)
- KCTD14 (potassium channel tetramerization domain containing 14)
- DTWD1 (DTW motif tRNA-uridine aminocarboxypropyltransferase 1)
- SPIN4 (spindlin family member 4)
- MRPL41 (mitochondrial ribosomal protein L41)
- SLC35E4 (solute carrier family 35 member E4)
- RWDD3 (RWD domain containing 3)
- THG1L (tRNA-histidine guanylyltransferase 1 like)
- RGS6 (regulator of G protein signaling 6)
- PRICKLE3 (prickle planar cell polarity protein 3)
